Gene set: Genes Down-Regulated In Expression In Retina Of 9 Wk R7E Spinocerebellar Ataxia 7 Mice GSE3634
Species: Homo sapiens
Database: Enrichr library HDSigDB Human 2021
Study: GSE3634
Set type: gene signatures collected for Huntington's disease research
Resource: https://www.hdinhd.org/

Genes (289):
ABCA4, ABCG4, ABHD8, ADD1, ADGRA2, AGGF1, AKTIP, ALDOA, AMACR, AMD1, AMPH, ANK3, ANKS1A, ANP32A, ANP32CP, ANP32D, APBA2, APEX2, ARR3, ASS1, ATP11B, ATP6V0E2, AZI2, B4GALT1, BACE1,
BBS2, BBS9, BCL2L11, BNIP3L, BTG2, CACNA1F, CACNA2D3, CALB2, CBLL1, CBLL2, CCNDBP1, CDK5R1, CDK8, CEND1, CHD1L, CIPC, CLBA1, CLIP1, CNOT6, CNTNAP2, COL7A1, COMTD1, COX6B2, CPLX4, CRB1,
CSRP2, CUL3, CYTH3, DAGLB, DCLK1, DDB2, DDX1, DDX5, DDX6, DHCR24, DHPS, DHX16, DNMT3A, DRC3, DTX1, DUSP7, DYNLL1, EBF1, EBF3, EBPL, EDEM2, EFNB3, EGFL7, EIF3B, EIF4E,
ELL, ELOVL4, EMB, EMG1, ENO1, EPB41L2, ERLEC1, ERO1A, EXT1, FAM161A, FAM169A, FANCE, FBXO9, FHDC1, FHOD3, FLCN, FRMD4B, GABPB1, GABRD, GABRR2, GDPD1, GET4, GNB5, GP1BB, GPR85,
GRB10, GRIA2, GUCA1A, GUCA1ANB-GUCA1A, H2AZ2, H2BC10, H2BC11, H2BC21, H2BC4, H2BC5, H2BC6, H2BC7, H2BC8, HEATR6, HIP1, HK1, HLTF, HMGCS1, HMGN1, HNRNPU, HPCAL1, HSP90AA1, HSP90AA4P, HSP90AB1, HSP90AB3P,
HSPB8, IGF2, IGFBP5, INTS4, IVD, KANK3, KATNA1, KCMF1, KCNA5, KCNB1, KCNE2, KCNIP1, KCTD1, KHDRBS3, KIF1B, KMT5C, KRR1, LAPTM4B, LCMT2, LGALSL, LMO1, LYAR, MAB21L2, MACF1, MAK,
MAP4K3, MAPK12, MAPRE3, MAT2A, MEPCE, MIER2, MMP9, MOK, MPHOSPH9, MPP4, MSL2, MTDH, MTREX, NAP1L5, NDRG2, NDRG3, NECAB2, NEFL, NMT1, NOP53, NRIP3, NSUN4, NT5E, NUDT5, OPN1SW,
PACSIN2, PCBP4, PCDH15, PCMT1, PDC, PDCL3, PDE6H, PDK1, PDK3, PES1, PEX11A, PFDN2, PFKL, PFKP, PGAM1, PGAM4, PGK1, PIAS3, PIGC, PIGS, PIP4K2C, PLEKHA7, PLPP1, PLXNC1, PMM1,
PPM1B, PPP2R2B, PRDM5, PRELID3A, PRKCB, PRKCD, PRMT7, PTGES2, PTPRR, PTPRZ1, PXN, RABL3, RAP1A, RASGRF1, RBFOX1, RCAN2, RFXANK, RGS2, RGS4, RGS8, RHO, RHOT1, RNMT, RPL22, RPP30,
SAMD8, SCAMP5, SCRN3, SDC3, SELENOP, SENP3, SEPTIN11, SGCB, SH3GLB1, SLC25A29, SLC25A33, SLC25A5, SLC35E4, SLC6A17, SLMAP, SMC4, SNCG, SNX12, SOX18, SRP54, ST8SIA2, STAC2, STARD10, STMN2, STRBP,
STX3, STXBP1, TBL2, TCP11, TESK2, TEX261, TIAL1, TIMM44, TMEM191B, TMEM191C, TMEM230, TMSB10, TNFSF12, TNFSF12-TNFSF13, TOB2, TPP2, TREX1, TRIB3, TRMT10A, TTC8, TUBB, U2SURP, UAP1, UBAP2, UBE2A,
UBXN11, UNC119, USP48, VLDLR, VSTM2A, VSTM2B, XPO1, YBX1, YWHAH, ZBTB44, ZCCHC3, ZNF281, ZNF292, ZNF830
